Set: LJP006 SKBR3 24H-torin-1-0.12
Species: Homo sapiens
Database: Enrichr library LINCS L1000 Chem Pert
Set type: genes differentially expressed after treatment with a drug or compound
Resource: https://clue.io/

Up-regulated or higher (111):
- ABCC3 (ATP binding cassette subfamily C member 3)
- ABCG1 (ATP binding cassette subfamily G member 1)
- ADPRM (ADP-ribose/CDP-alcohol diphosphatase, manganese dependent)
- AGR2 (anterior gradient 2, protein disulphide isomerase family member)
- ALDH6A1 (aldehyde dehydrogenase 6 family member A1)
- AMIGO2 (adhesion molecule with Ig like domain 2)
- ANXA3 (annexin A3)
- BCL2L1 (BCL2 like 1)
- BIK (BCL2 interacting killer)
- BNIP3L (BCL2 interacting protein 3 like)
- CAMK2N1 (calcium/calmodulin dependent protein kinase II inhibitor 1)
- CAMLG (calcium modulating ligand)
- CCNG2 (cyclin G2)
- CD55 (CD55 molecule (Cromer blood group))
- CD99 (CD99 molecule (Xg blood group))
- CDC42BPA (CDC42 binding protein kinase alpha)
- CDK7 (cyclin dependent kinase 7)
- CLEC2B (C-type lectin domain family 2 member B)
- COPA (coat protein complex I subunit alpha)
- CYTH1 (cytohesin 1)
- DAPK1 (death associated protein kinase 1)
- DHRS3 (dehydrogenase/reductase 3)
- DHX40 (DEAH-box helicase 40)
- DNAJC12 (DnaJ heat shock protein family (Hsp40) member C12)
- DUSP4 (dual specificity phosphatase 4)
- EFNA1 (ephrin A1)
- EIF3D (eukaryotic translation initiation factor 3 subunit D)
- EIF3E (eukaryotic translation initiation factor 3 subunit E)
- EIF3L (eukaryotic translation initiation factor 3 subunit L)
- EIF4B (eukaryotic translation initiation factor 4B)
- ELF1 (E74 like ETS transcription factor 1)
- F2RL1 (F2R like trypsin receptor 1)
- FAS (Fas cell surface death receptor)
- FNBP1 (formin binding protein 1)
- FOXO3 (forkhead box O3)
- FXR1 (FMR1 autosomal homolog 1)
- GCC2 (GRIP and coiled-coil domain containing 2)
- GDF15 (growth differentiation factor 15)
- GLRX (glutaredoxin)
- GLUL (glutamate-ammonia ligase)
- GOLGB1 (golgin B1)
- GPR137B (G protein-coupled receptor 137B)
- GPR37 (G protein-coupled receptor 37)
- GRN (granulin precursor)
- H2AC25 (H2A clustered histone 25)
- HADHA (hydroxyacyl-CoA dehydrogenase trifunctional multienzyme complex subunit alpha)
- HBP1 (HMG-box transcription factor 1)
- HES1 (hes family bHLH transcription factor 1)
- HNMT (histamine N-methyltransferase)
- HSP90B1 (heat shock protein 90 beta family member 1)
- IFITM1 (interferon induced transmembrane protein 1)
- IFITM2 (interferon induced transmembrane protein 2)
- IGBP1 (immunoglobulin binding protein 1)
- IL18 (interleukin 18)
- IRS1 (insulin receptor substrate 1)
- JADE2 (jade family PHD finger 2)
- KCNN4 (potassium calcium-activated channel subfamily N member 4)
- KDM5B (lysine demethylase 5B)
- LETMD1 (LETM1 domain containing 1)
- MAFF (MAF bZIP transcription factor F)
- MGLL (monoglyceride lipase)
- MLPH (melanophilin)
- MMP1 (matrix metallopeptidase 1)
- MVP (major vault protein)
- MYO5C (myosin VC)
- MYO6 (myosin VI)
- N4BP2L2 (NEDD4 binding protein 2 like 2)
- NBPF10 (NBPF member 10)
- NBR1 (NBR1 autophagy cargo receptor)
- NEDD9 (neural precursor cell expressed, developmentally down-regulated 9)
- NFIL3 (nuclear factor, interleukin 3 regulated)
- NMI (N-myc and STAT interactor)
- NOP53 (NOP53 ribosome biogenesis factor)
- NPIPB3 (nuclear pore complex interacting protein family member B3)
- OBSL1 (obscurin like cytoskeletal adaptor 1)
- PACSIN2 (protein kinase C and casein kinase substrate in neurons 2)
- PCMTD2 (protein-L-isoaspartate (D-aspartate) O-methyltransferase domain containing 2)
- PDCD4 (programmed cell death 4)
- PDLIM5 (PDZ and LIM domain 5)
- PHF11 (PHD finger protein 11)
- PIGB (phosphatidylinositol glycan anchor biosynthesis class B)
- PLA1A (phospholipase A1 member A)
- POLR1D (RNA polymerase I and III subunit D)
- PRAME (PRAME nuclear receptor transcriptional regulator)
- RGS10 (regulator of G protein signaling 10)
- RPL36 (ribosomal protein L36)
- RPS4Y1 (ribosomal protein S4 Y-linked 1)
- RSL1D1 (ribosomal L1 domain containing 1)
- S100P (S100 calcium binding protein P)
- SAT1 (spermidine/spermine N1-acetyltransferase 1)
- SECISBP2L (SECIS binding protein 2 like)
- SERPINE1 (serpin family E member 1)
- SNHG32 (small nucleolar RNA host gene 32)
- SNX2 (sorting nexin 2)
- SOX4 (SRY-box transcription factor 4)
- SOX9 (SRY-box transcription factor 9)
- SPTLC2 (serine palmitoyltransferase long chain base subunit 2)
- ST13 (ST13 Hsp70 interacting protein)
- SYT17 (synaptotagmin 17)
- TMC5 (transmembrane channel like 5)
- TOM1L1 (target of myb1 like 1 membrane trafficking protein)
- TRIM2 (tripartite motif containing 2)
- TXNIP (thioredoxin interacting protein)
- TXNL4B (thioredoxin like 4B)
- UBXN4 (UBX domain protein 4)
- WAC (WW domain containing adaptor with coiled-coil)
- ZBED1 (zinc finger BED-type containing 1)
- ZKSCAN1 (zinc finger with KRAB and SCAN domains 1)
- ZNF217 (zinc finger protein 217)
- ZNF277 (zinc finger protein 277)
- ZNF33B (zinc finger protein 33B)

Down-regulated or lower (122):
- ABAT (4-aminobutyrate aminotransferase)
- ABCD3 (ATP binding cassette subfamily D member 3)
- ADGRL2 (adhesion G protein-coupled receptor L2)
- ADH1B (alcohol dehydrogenase 1B (class I), beta polypeptide)
- AGT (angiotensinogen)
- AK1 (adenylate kinase 1)
- AKR1B10 (aldo-keto reductase family 1 member B10)
- ALDH2 (aldehyde dehydrogenase 2 family member)
- ASNS (asparagine synthetase (glutamine-hydrolyzing))
- ATP5MC1 (ATP synthase membrane subunit c locus 1)
- AURKA (aurora kinase A)
- BEX1 (brain expressed X-linked 1)
- BIRC5 (baculoviral IAP repeat containing 5)
- BTG3 (BTG anti-proliferation factor 3)
- CA12 (carbonic anhydrase 12)
- CA2 (carbonic anhydrase 2)
- CCNA2 (cyclin A2)
- CCND2 (cyclin D2)
- CCND3 (cyclin D3)
- CCNE2 (cyclin E2)
- CCNF (cyclin F)
- CCR2 (C-C motif chemokine receptor 2)
- CD24 (CD24 molecule)
- CDC20 (cell division cycle 20)
- CDC25A (cell division cycle 25A)
- CDH2 (cadherin 2)
- CDK1 (cyclin dependent kinase 1)
- CDKN2C (cyclin dependent kinase inhibitor 2C)
- CDKN3 (cyclin dependent kinase inhibitor 3)
- CENPA (centromere protein A)
- CES1 (carboxylesterase 1)
- CKLF (chemokine like factor)
- CKS2 (CDC28 protein kinase regulatory subunit 2)
- COX7B (cytochrome c oxidase subunit 7B)
- CSRP2 (cysteine and glycine rich protein 2)
- CXCL12 (C-X-C motif chemokine ligand 12)
- CYB5A (cytochrome b5 type A)
- CYCS (cytochrome c, somatic)
- CYP1B1 (cytochrome P450 family 1 subfamily B member 1)
- DBF4 (DBF4-CDC7 kinase regulatory subunit)
- DEPDC1 (DEP domain containing 1)
- DHCR24 (24-dehydrocholesterol reductase)
- DLGAP5 (DLG associated protein 5)
- E2F2 (E2F transcription factor 2)
- EFS (embryonal Fyn-associated substrate)
- EPHX1 (epoxide hydrolase 1)
- FABP7 (fatty acid binding protein 7)
- FGFR3 (fibroblast growth factor receptor 3)
- FRZB (frizzled related protein)
- GCLM (glutamate-cysteine ligase modifier subunit)
- GGH (gamma-glutamyl hydrolase)
- GINS2 (GINS complex subunit 2)
- H4C3 (H4 clustered histone 3)
- HIGD1A (HIG1 hypoxia inducible domain family member 1A)
- HLA-DQA1 (major histocompatibility complex, class II, DQ alpha 1)
- HLA-DQB1 (major histocompatibility complex, class II, DQ beta 1)
- HMGB3 (high mobility group box 3)
- HMGN3 (high mobility group nucleosomal binding domain 3)
- HSPA1A (heat shock protein family A (Hsp70) member 1A)
- ICMT (isoprenylcysteine carboxyl methyltransferase)
- IDI1 (isopentenyl-diphosphate delta isomerase 1)
- IGL (immunoglobulin lambda locus)
- INSIG1 (insulin induced gene 1)
- ITGAE (integrin subunit alpha E)
- JCHAIN (joining chain of multimeric IgA and IgM)
- JMJD6 (jumonji domain containing 6, arginine demethylase and lysine hydroxylase)
- KPNA2 (karyopherin subunit alpha 2)
- KRT14 (keratin 14)
- KRT5 (keratin 5)
- KRT6B (keratin 6B)
- LBR (lamin B receptor)
- LRRC59 (leucine rich repeat containing 59)
- LYN (LYN proto-oncogene, Src family tyrosine kinase)
- MAD2L1 (mitotic arrest deficient 2 like 1)
- MALT1 (MALT1 paracaspase)
- MELK (maternal embryonic leucine zipper kinase)
- MSMO1 (methylsterol monooxygenase 1)
- MXRA7 (matrix remodeling associated 7)
- MYBL1 (MYB proto-oncogene like 1)
- MYBL2 (MYB proto-oncogene like 2)
- MYCBP (MYC binding protein)
- NEK2 (NIMA related kinase 2)
- NPY1R (neuropeptide Y receptor Y1)
- PARP2 (poly(ADP-ribose) polymerase 2)
- PBK (PDZ binding kinase)
- PCOLCE2 (procollagen C-endopeptidase enhancer 2)
- PDZK1 (PDZ domain containing 1)
- PEG10 (paternally expressed 10)
- PLK1 (polo like kinase 1)
- PPIC (peptidylprolyl isomerase C)
- PRDX2 (peroxiredoxin 2)
- PTTG1 (PTTG1 regulator of sister chromatid separation, securin)
- RAB5IF (RAB5 interacting factor)
- RFC4 (replication factor C subunit 4)
- RPIA (ribose 5-phosphate isomerase A)
- RPN1 (ribophorin I)
- RRM2 (ribonucleotide reductase regulatory subunit M2)
- SCD (stearoyl-CoA desaturase)
- SCGB2A2 (secretoglobin family 2A member 2)
- SERPINA1 (serpin family A member 1)
- SLC7A5 (solute carrier family 7 member 5)
- SLPI (secretory leukocyte peptidase inhibitor)
- SMC4 (structural maintenance of chromosomes 4)
- SNRNP25 (small nuclear ribonucleoprotein U11/U12 subunit 25)
- STUB1 (STIP1 homology and U-box containing protein 1)
- SUB1 (SUB1 regulator of transcription)
- TMEM38B (transmembrane protein 38B)
- TMEM45A (transmembrane protein 45A)
- TMEM47 (transmembrane protein 47)
- TMPO (thymopoietin)
- TMT1A (thiol methyltransferase 1A)
- TPSAB1 (tryptase alpha/beta 1)
- TRIP13 (thyroid hormone receptor interactor 13)
- TSPAN7 (tetraspanin 7)
- TUBA4A (tubulin alpha 4a)
- TUBB2A (tubulin beta 2A class IIa)
- TUBG1 (tubulin gamma 1)
- UBE2S (ubiquitin conjugating enzyme E2 S)
- UCHL1 (ubiquitin C-terminal hydrolase L1)
- VBP1 (VHL binding protein 1)
- WT1 (WT1 transcription factor)
- ZWINT (ZW10 interacting kinetochore protein)
